Organism: Homo sapiens
Source: CM4AI KOLF21J CRISPRi Gene Perturbation Atlas, Harmonizome

Up-regulated genes (227):
ZFC3H1, PCDHGB1, CLTRN, SNTN, ACTR3, PLCL1, TSPO2, TLR7, SERTM1, C3orf62, FAM3C, TDRD9, LTB, RGPD4, VWC2L, LRRC73, LGALS9, CSMD3, AKAP3, ZPLD1, DCTN2, POPDC1, PNPLA5, GABRR3, TAX1BP1,
PRTN3, PSMB8, CTF1, TCHH, KIF14, PGAM2, C2CD4D, LRG1, C19orf84, PPP1R3G, E2F3, SYT5, CIMIP6, ATF5, C1QL2, MYZAP, CIST1, ARSI, IHO1, TSPAN8, BEST3, ARID4B, PCDHB10, CREG2, CLEC4A,
IL37, DEFB135, APBA1, MAB21L4, CFAP65, GRAMD1B, CCN5, PRDM6, FAM9B, PLAC1, LRCOL1, TTBK1, SPDYE17, PRAM1, SAPCD1, VAV1, PCDHA9, COA6, HSPB8, COG6, PPP4R3A, UNC45B, KCNAB3, UNC5A, GPRC6A,
HMGCLL1, PYY, KLRD1, CENPW, L1TD1, GPR150, CLEC9A, CES3, PLEK2, NR2F6, SLC46A1, SCART1, KCNC2, ZBTB42, H3C3, H3-7, CDH19, ARL9, NALCN, TAMALIN, ACTL8, RASGRP4, WIF1, EQTN, TF,
MPI, MAFG, PDCL2, TSPAN32, SLC2A5, VCX3A, EFHB, ECM1, OSTN, NGDN, C11orf91, SHE, FPR2, GINS3, VCX3B, CIT, MS4A5, ZNF7, TMEM179, IER5L, LYPD5, CD48, GOLGA6L7, RGS22, FBXL6,
TNFRSF18, NQO1, STX11, DNAJC5G, MTMR3, ATP2A1, KCNK7, H1-6, SFTA2, PCDHB12, ERVW-1, S100P, EFEMP2, ANAPC15, ABO, TCAP, PRRC2A, KISS1, COX8C, CDSN, SLC12A3, SLC71A2, OR2I1, ZNF284, ACER1,
KY, CD5, CLEC4G, TENT5C, WHRN, UNC93A, KCNA5, SAMD14, RBKS, TMEM233, ZNF778, VSTM4, ZNF121, ELMOD1, KYNU, ROPN1B, SPATC1L, APOH, STAB1, CRYGB, MYH13, KANTR, RAC3, HPD, TEKTIP1,
GJA9, ACAN, KRT86, WDR20, CHD5, CASS4, ATOH8, PRICKLE4, BHLHA15, RAPGEF3, ROPN1L, HLA-DOB, ANGPTL8, SIGLEC10, FAM163A, CFAP61, DOK7, MAK16, MYOT, TMIE, CD1D, PCDHGA6, WDR81, CBY2, PROM2,
IL18R1, SLC17A8, POU3F4, DNAH2, SNAP29, PRELP, C19orf67, CYP4F12, EXOC3L4, PRSS38, NTRK1, CTSO, PTP4A1, C3, RARB, MRLN, CACNA1F, PNLDC1, SMPDL3A, C1QTNF9B, ADAMTS10, ARHGAP20, MAP1LC3C, GMNC, PPEF1,
ENPP6, UQCRC2

Silenced gene: CTNND1
